Organism: Homo sapiens
Source: Harmonizome dataset NIBR DRUG-seq U2OS MoA Box Gene Expression Profiles
Set type: drug perturbation
Association: gene-drug perturbation associations by differential expression of gene following drug perturbation
Measurement: gene expression by RNA-seq

Increased expression (4):
- PPDPF (pancreatic progenitor cell differentiation and proliferation factor)
- RHOG (ras homolog family member G)
- RPL41 (ribosomal protein L41)
- NDUFS4 (NADH:ubiquinone oxidoreductase subunit S4)

Gene set: AB-21-CI37_0.1uM
Dose=0.1uM, Deferoxamine (Novartis, 2973)
Link: https://pubchem.ncbi.nlm.nih.gov/compound/2973
